Gallic acid_SHP-77
Homo sapiens, Harmonizome dataset Tahoe Therapeutics Tahoe 100M Perturbation Atlas

Gallic acid perturbation in SHP-77 cell line (Tahoe Therapeutics)

Set type: drug perturbation
Association: gene-drug perturbation associations by differential expression of gene following drug perturbation
Measurement: gene expression by RNA-seq

Increased expression (100):
VGF, SMOC1, ENO1, NR3C1, ACTG1, CHGB, CPE, FNDC3A, POTEF, SCG2, COL22A1, AOPEP, RNF213, ADAR, DGKD, TMSB4X, PDE10A, ARHGAP26, PARP14, MYH9, PAEP, DNAJC5, MT2A, RPS12, GRAMD4,
ASPH, SIK2, FAT1, RPS3, SVIL, TMEM255B, SNAP25, HSPA9, HMGB3, MYL6, ASCL1, RPL3, LRRTM4, EIF4G1, STAT1, IGFBP2, TPM3, PCM1, PELI2, MCL1, PCBP2, APLP2, AP1S3, ISG15, EIF4B,
CALR, SRSF11, RABGAP1, STC1, MACF1, SET, SMC1A, NFE2L1, BNIP3, RPL4, SUPT16H, EFNA5, DST, POLR2B, WDR26, EIF3A, EEF2, SF3A1, CEMIP, CTNNB1, RNF144A, UCHL1, GPAT4, SLC39A11, TAF1,
ST18, LRP5, PITPNM2, PHF8, ATF4, AKAP9, UBE3A, GTPBP4, GRK5, MSN, DUSP4, HNRNPA1, DOCK5, SFPQ, SPSB1, SRRM2, TSPYL2, PRKAR1A, SUPT6H, AKAP12, RSAD2, SCG3, MAN1A2, SYT13, HDGF

Decreased expression (100):
GPC6, TENM1, NALF1, SNTG1, KCND2, PTMA, DTNA, NKAIN2, TOP2A, PEG10, RORA, ADGRL2, HSP90AA1, CENPF, SYT1, TRIO, MAP1B, HSPA5, CACNA1D, HNRNPA2B1, CAMK1D, PTCHD4, TAX1BP1, NIPBL, SLC5A3,
ROBO1, RIMS2, PLOD2, CA8, TRA2A, LINGO2, CNKSR3, STXBP5, KCNB2, SMC4, RERE, ZNF804A, CALCA, KLHL29, NFIA, ERO1A, ARL6IP1, DNAJC1, GBE1, NCOR1, EGR1, TPD52, G2E3, HSP90B1, RABGEF1,
ZNF292, CADM1, ATF6, DENND4A, UBR5, AGMO, CDK13, JAM3, MBNL2, ESRRG, FUS, ARIH1, TPR, SSBP2, NAP1L1, GPC5, GNAS, DGKB, HDAC9, DENND1A, SENP6, HSPH1, FOXC1, EZH2, APP,
DNAJC3, TSHZ2, GRB10, EYA2, GLCCI1, FHIT, ALCAM, GAS2L3, FGF14, ERO1B, RAD21, CDH12, SINHCAF, JARID2, MARCHF6, TENT5A, MARK3, FOXO3, EMSY, KCTD8, HOMER1, CYRIB, ANKRD17, SEPTIN7, EXOC4
